# GSE226249 0 V 8 PIRFENIDONE HUMAN

Organism: Homo sapiens
Source: Enrichr library RummaGEO DrugPerturbations 2025
Set type: genes differentially expressed after treatment with a drug or compound
Resource: https://rummageo.com/

Up-regulated or higher (1323):
GDI1, FOCAD, PABIR2, RTN4, FKBP4, PCNA, ECT2, STARD3NL, FKBP14, ZNF100, PTPN1, FANCI, USB1, NOP2, EMC7, CCP110, CCDC138, ARPC5, CKAP2, HSPD1, CDH6, VKORC1L1, DYNC1LI1, SLC71A2, SEH1L,
DYRK3, SLBP, POLR1G, MCM3AP, GMFB, CKAP5, SERPINB7, RAI14, GCSH, ZNF93, TMEM106C, CLSPN, PSMD2, CHAC2, VTI1A, MYO5A, XPO4, PRDX4, POLE, GXYLT1, C18orf54, TIMM10, BRIX1, HAUS6, MAPK1IP1L,
LIN7C, NUP93, SMAGP, ID4, TIMP3, TMEM245, TUBB, CCT2, MDH1, XTBD1, LIMK2, SCML1, NSF, HABP4, UBE2C, PLP2, MYO19, TRIM59, EXOSC8, TMEM131, LRRC59, LIN54, TNFRSF12A, RTCA, TFDP1,
NCAPG2, RCAN1, CDC20, SLC25A15, ATP11C, DNAJC5, ENO2, SLTM, ZMPSTE24, NUP98, RNASEH2A, NLN, CCDC88A, BARD1, PCMT1, STARD8, NOMO1, SSR1, PDAP1, CS, PHTF2, PTP4A2, JPT1, UBE3C, SNRPA1,
SUSD5, USP14, RAB3B, RAPH1, CSE1L, TOR1AIP2, NPTN, AP2M1, PPTC7, MAD2L1, CCN2, L3MBTL2, MED17, EEF1AKMT2, CEP55, WDR41, EVA1A, AGPS, GLRX3, TMED2, FAM91A1, GFPT1, C3orf52, CIP2A, PTPRN,
NUP43, UBR3, SNRNP25, SPAG5, COPS8, GINS1, TTC13, MAPK8, KIF21A, COX17, MAP1B, ABCF1, DOK5, LMBRD2, DYNLT1, NAA20, RBBP8, NCAPG, CCNA2, CALR, SKIL, E2F7, PPIP5K1, POLR1E, NLGN4Y,
FABP5, SLC25A13, TUBA1C, INCENP, SEMA7A, PSMD3, NUP155, MAP2K1, NOTCH2, LYPLA1, CCDC18, RAB5IF, PROC, KCNQ5, HMGB3, PARPBP, POLH, RPS4Y1, LRRFIP1, GEMIN5, SNRPD2, ASPM, GOLT1A, RAI1, KIF14,
NUDC, DEPDC1, ZWILCH, PLIN4, RFC3, EIF4G1, CHEK1, IPO5, CENPK, EIF1AX, HIF1A, MMGT1, MCM6, P4HA1, HASPIN, GUF1, CCDC152, HSPA8, BMAL2, ZNF714, LYRM7, TAC4, PTPDC1, RAB33B, ATXN10,
CHD1L, ESCO2, STAMBPL1, KIF20A, HSPA5, ROCK1, TLN2, GFM1, PARP1, UBE2T, CALM1, MDC1, PSMC1, DNAJB1, PIF1, SELENOT, RPS6KA1, DHFR, PCDH10, LARP4, BUB1B, OGFOD1, CKAP2L, GATC, KCMF1,
CSRNP2, CDK12, JPT2, TOMM34, TNFRSF10D, SGTB, KIF2C, NCAPD3, NUP205, DHDDS, SFRP1, AUP1, SOX11, TUBGCP3, RFLNB, DUSP3, DESI2, RABGGTB, ARPC5L, MTMR12, GPAM, MCM7, TIMP1, QSOX2, DTL,
HIGD1A, STK26, CENPI, KPNA3, SGPP1, TRIP13, SEMA4F, FKBP1A, SBDS, BTN2A1, ZNF672, STIL, GINS4, EIF2S1, IKBIP, MEAK7, ARK2N, PLS1, CHAF1B, ERLIN1, GTF3A, RINT1, MAPRE1, MTFR2, RTTN,
RCAN3, SRSF7, MRI1, PCDHB11, KIF1B, EIF4G2, POLK, BACE1, CENPW, HMGB2, GNPNAT1, RHEB, CHST3, NIP7, KPNA1, CEMIP2, PFN1, CENPO, ID1, AP1S3, PLK4, PSRC1, BICD1, C4orf46, HMGXB3,
SKA3, PUS7, SDHB, NOP9, GDAP2, SCOC, EZH2, AKIRIN1, HM13, DNM1L, USP1, NECTIN3, CEP104, TRAPPC10, PTTG1, COQ3, CKAP4, KDM5D, SPRY4, SSR3, SPC24, NOP14, DDX56, RRP7A, FUS,
POLA2, TTC27, PSMB2, FOXM1, TOPBP1, PDCD11, YRDC, POLR2D, RMI1, ARHGEF28, CDC25A, PLK1, TCP1, TCF19, TMCO1, GFM2, SLC20A1, HNRNPA2B1, MKI67, NABP1, XPO1, PFDN1, PNO1, CCT8, BRD2,
PPP3CA, DIAPH1, GPAT4, RNF19A, MSN, ARPC2, MT2A, CALM2, DARS2, TUBA1B, STMN1, TMEM9B, GPD1L, PPP2CA, NME1, ERBIN, CEP85, NOP58, MFSD1, UTY, CBX1, CD44, ESPL1, PPM1G, PLAUR,
SPDL1, NEK2, TPM3, ADIPOR1, DSN1, CEP97, PGAM5, PPP2R2A, CYB5R1, CCND3, DSCC1, FARSB, RAD51, POLA1, H1-0, POM121C, COPS3, H2AZ1, NLGN4X, PACSIN2, ELAVL1, PKM, SLC35G2, DKK1, CRK,
HS3ST3A1, APOBEC3B, GSTCD, BRI3BP, VMA21, CENPP, EPRS1, RBL1, DYNLL2, LRP8, PITHD1, LSM4, HNRNPR, TROAP, AATF, TRMU, ARHGAP29, CBL, MBTPS2, COX20, EPG5, ARPC1A, FBXO45, PLCB1, NKX3-1,
PTP4A1, MYDGF, YWHAG, E2F1, KIF18A, SLC25A21, PRR11, HDIP1, LGI2, XRCC2, NSD2, RRS1, EBNA1BP2, AFF4, FAM219A, MRPL17, B4GALT1, BDP1, PSMD1, BOLA3, NAP1L4, HAUS8, SNRPC, NAA15, KIF5B,
SACK1G, PRPS1L1, PXDN, WDR5, SCML2, WWC2, SHCBP1, PRKCG, NEDD1, CREB3L2, KIF22, AHCTF1, EIF2B3, SETD3, PPY, KCNC4, ATL3, KIF20B, SKA2, SPC25, SERTAD2, TTL, URB2, ARMC1, SLC35E1,
NUCKS1, EIF4E, MARCHF3, IPO11, ASF1B, FLNB, MBNL1, H3-3B, KPNA4, SGO1, CENPN, HMMR, TTK, CAPRIN2, ETV5, BCAR3, MRPL18, C1GALT1, EIF3J, MCM5, AURKA, ATAD2, VPS53, ABHD10, KLF10,
CERS6, GDNF, CHSY3, FAM20B, NUS1, ASAH2B, DDAH1, RAD18, STK39, PRKDC, MORF4L2, PIM2, REST, DNAJC9, POP5, SURF4, PLXNA2, TNPO3, ANP32E, ATL2, DYNLL1, R3HDM1, SERBP1, CCDC144A, ICMT,
KIF15, BNC1, KIF4A, IDS, SNAPC3, RCC1, DNMT1, DBF4B, CCDC15, MANF, NUP85, FZD6, ID3, WDR47, POLR3K, CKS2, BRIP1, SLC35E3, NUF2, DONSON, ENPP4, NCAPH, NTNG2, MED12, ITGA4,
NUP153, ELOC, PDIA3, PLEKHB2, PRKAR2A, GRB2, CYCS, CEP41, NAA30, GPD2, ENTPD5, ITGB5, LSM2, HNRNPAB, CDCA5, ULBP2, VDAC2, TAF13, ATAD5, H2AZ2, ATP6V1D, IMP4, VCP, SLC25A5, EME1,
NPC1, PLCB4, MARCHF4, MASTL, GLE1, ODF2, AZIN1, RTKN2, UBE2K, HOOK3, NARS1, FBXO5, PRPF4, PFAS, ADAMTSL1, ATP2B4, MYEF2, CCDC34, NCBP1, POFUT1, LRBA, UBE2G2, CALU, MAD1L1, NQO2,
APBB1IP, SPRYD3, MLEC, RPL39L, NUP62, CTNNAL1, VCAN, BRCA2, UBAP2, HMGN2, GREM2, EFR3B, MANBAL, GALNT6, GNG10, EIF3B, AUNIP, RANBP1, CCDC77, EDN1, ENO1, SLC30A1, ATRIP, MTCH2, UBE2S,
IMMT, POC1A, UCHL3, TRA2B, CCNB2, CPT1A, ERLIN2, EIF2B1, SPTLC2, IFI27L1, PSMD8, UBR7, NOP16, CHUK, NOLC1, EAF1, CENPM, CKS1B, PCLAF, MTPN, SRSF2, CDC25C, ANAPC1, CDKN2C, HELLS,
GCLC, GJD3, GAS2L3, NEU3, KIF23, EIF5AL1, PAQR3, PPP2R1B, BUB1, MTMR9, HSP90B1, MRPS23, WNK4, CTPS1, KIF18B, NOP56, TBC1D31, DDX39A, TNPO1, FANCA, PRDX1, PSMD12, LDHA, CCNF, ANO6,
AK4, DROSHA, FGF5, LRR1, USP32, ELL2, G2E3, TMX2, FANCD2, RAP1GDS1, CMC2, FAM216A, SNAPC1, TJP2, CBFB, BLM, KIFC1, CNGA3, SAE1, TUBG1, YWHAH, NUP107, TMED5, WBP11, KLF6,
SLC25A4, P3H2, RPP30, NEMP1, ANKLE2, TENT5A, BICD2, VOPP1, STIP1, SAMD4A, NUP58, UBQLN1, NECAP1, CDCA3, SSRP1, MYL12A, FAM3C, CLIC4, RFC5, PPP6R3, SAP130, RNF26, SGO2, PDLIM5, POLE3,
SMAD6, ETS1, WDR62, IL11, SDE2, POM121, WDR76, SNX19, MKRN3, PPIF, ITPRIP, CCNB1, NIPAL3, TMPO, TECTB, S100A11, TMEM209, ANLN, CMPK1, KNTC1, LYAR, MOB1B, LNPK, ACOT9, CCT4,
RAB3IP, GPAT2, LARP4B, USP13, PSMC3, DICER1, KPNB1, TMEM132B, APCDD1L, BMPR2, AKT3, PSMG1, RRP15, SERPINE1, ERCC6L, PRPS2, CDYL2, KIF3A, EXOSC10, MAGT1, SUV39H1, PAFAH1B1, ARHGAP19, DUSP12, CORO1C,
ERI2, GOLIM4, PKN2, CRACR2A, ALG9, SLIRP, ASCC3, SACK1D, CCT3, RAD54L, NAV3, DCK, IMMP1L, PGM2, PVR, ATP5MC1, MYCBP, UBE2N, MALL, PLOD2, RDX, UCHL5, CDCA7L, MIGA1, ARCN1,
ZNF367, UBE2M, IPO9, PDE12, TOR4A, MTDH, CENPA, SASS6, THOP1, SLC60A2, TENM3, SLC16A1, GAPDH, CENPL, MICA, PDPR, GHITM, HOXB2, ABCD3, OGA, FKBP5, MPDU1, C2orf69, CEP152, ANKRD52,
OSBPL11, UHMK1, ATP13A3, EPDR1, SH3RF1, LMNB1, KPNA2, CANX, SMAD7, MMS22L, PICALM, TOP2A, SLC29A1, TSPAN13, TSLIG3A, SPIN4, IPO4, NUP188, TMPRSS4, TYMS, IQCJ-SCHIP1, IGFN1, PHB1, TOR1A, OSBPL6,
CAP1, FGF13, C12orf75, CRLF3, RPN2, KNL1, CLTC, NRAS, ATP1B3, TBX18, DBF4, TMED7, SYT14, VMP1, AGPAT5, RAB23, LRP12, SELENOS, CCT6A, LIMA1, SLC4A8, GNB4, CAV2, OXSR1, ZPR1,
NDC80, ATP1B1, RPS26, DOCK5, ARHGAP11A, SRSF3, NMT2, IBTK, RFWD3, RAN, NEIL3, DNAJC6, TSPAN3, HNRNPM, PTGES3, CLIC1, MCMBP, TIMELESS, G3BP1, CCNE2, GALNT10, SNU13, YBX1, ENOPH1, ANP32B,
AGFG1, PSMB3, ZWINT, MCM8, CENPE, UHRF1, FIRRM, SPRYD7, WSB2, YWHAZ, PRDX3, CCND1, FAM177A1, HAUS3, GTSE1, NR2C2AP, USP9Y, SMC1A, HSPA13, XPO5, RTN4IP1, BBS7, TUBB4B, CCSAP, HSPA9,
BORA, HJURP, PAICS, RAP1B, PRPF38B, HPRT1, ANGPTL4, SLAIN2, LMNB2, NEK7, FAM111A, DDX11, ARL6IP1, ATP5MC3, PRC1, PGM2L1, EXOC5, LCOR, MT1E, ZFAND2A, SCFD2, HSP90AA1, GGH, DCBLD1, IQGAP3,
PIMREG, TMTC3, SRP54, PSMD14, RACGAP1, EIF4A1, DKC1, SLC25A30, CDCA7, OGDH, RAD21, TMEM200A, MACROH2A1, NIPA1, DAG1, NUP88, WDR77, JADE1, TXNDC5, LIN9, ATP5F1B, KNSTRN, SLC31A1, ANXA5, HLTF,
CLN6, KIF24, SRPRA, TTF2, SYNGAP1, PBK, VRK1, CBX5, CSTF2, SRRT, CDC6, PEG10, EXOSC9, RNF4, CSMD2, AXL, VANGL1, SELENOI, RRM2, ORC6, LDLR, MICAL2, SSTR1, ACTR2, PA2G4,
CALM3, FANCM, EMB, CDCA4, NIN, USP37, DEPDC1B, FIGNL1, LAMA2, SCLT1, DNAJC1, SLC6A17, BZW1, GTPBP4, CNTROB, PHLDB2, PYDC1, TP53RK, PTPN14, RAB21, ABHD2, GEN1, UBR1, AGO2, CDKN3,
DEK, TPMT, UGGT1, HSPA12A, SMIM3, ALG8, BIRC5, MYBL2, GPR137C, WRAP53, THSD1, ARF6, SNX24, CDK2, PSME4, SMURF2, PGAM4, UAP1, TMEM87B, NUDCD1, MCM10, ANXA2, RAD54B, EEF1E1, EIF5A2,
FANCG, CELF1, GINS3, CENPU, CEP78, DDX3Y, HACD2, ASAP2, CHSY1, GPN3, SENP3, DLAT, WEE1, RFC2, CFL2, ATF6, CPAP, TPM1, CENPQ, ACADVL, SRFBP1, BUB3, GYS1, HAPSTR1, RFC4,
HAT1, PSMC3IP, MFN2, TBC1D1, SMAP2, PGK1, ACER3, NOC3L, STBD1, NOL11, CEP128, GOLM1, PDIA4, PDIA6, CENPF, CSNK1G1, VTA1, RHNO1, RECQL, ARHGEF12, USO1, GMNN, ADSL, PRPF3, PCOLCE2,
MRTO4, ENC1, ABHD12, C5orf34, UBA2, FRYL, KIFBP, LMO7, RUMY2, HEATR5A, SLC25A24, TACC3, TEAD1, DLGAP5, RPE, CCT5, TICRR, ENDOD1, ALCAM, CWF19L1, SBNO1, PDCD1LG2, TPI1, SNRPB, EPB41L3,
RC3H2, GRPEL1, KLC1, HOMER2, LMAN1, RHOA, CAMK1, ACTR3, NDUFAB1, ABL2, DOP1B, OCRL, ABCE1, APOLD1, TRIM58, FANCB, SEC23B, ADAM12, PSME3, CHAF1A, ESYT1, NAPG, RNGTT, PI4K2B, GCNT1,
PSMA1, NDFIP2, NPR2, DTYMK, KDM1B, ABCB1, CDCA2, HARS1, CDC7, RGMB, RPN1, PSMD11, NDC1, MTHFD1, KIF11, VIM, FOXRED2, TSC22D2, MAP7D3, CLCC1, FEN1, TOR1B, SEMA3C, PITRM1, RRM1,
SRXN1, IDH3A, ZFY, RRN3, PPP2CB, PRELID1, ELOA, CENPH, FUCA2, OTUD6B, CNEP1R1, PTBP3, GSPT1, EIF3C, HYOU1, RRP1B, ARHGEF26, FICD, YME1L1, MRPS7, TRAP1, CHI3L1, IQGAP1, NUDT15, KATNBL1,
SUCO, APOOL, XYLT1, GLIPR1, B4GALT4, TIMM21, NUP50, OIP5, PTPRJ, ANXA1, TRNP1, SFXN1, FAT3, DOCK7, PSG4, RMDN3, RAD51AP1, TRAPPC4, HEATR3, TIMM23, CDCA8, SMC4, STT3B, MSTO1, C1QBP,
EZR, SRPRB, NUP35, TRAIP, AK1, FAM111B, CMSS1, PHLPP2, NAT8, SKA1, ID2, INA, SLC16A2, WDR7, ARF4, CD177, COQ10B, SFPQ, HNRNPL, GINS2, NCAPD2, AURKB, MYBL1, ITGB1, FAR1,
DIAPH3, MACIR, YWHAE, TPX2, MZT1, PPP1R12A, DCLRE1B, CLASP2, PTAR1, MCM3, DNAJB4, C8orf88, EXO1, ELOVL1, PIGA, AAK1, STPG1, PDPK1, WAPL, BPNT2, DDIAS, EMC1, MRPL37, POLR1A, FUBP1,
RAB8A, CCND2, DUSP14, SLC35F2, BTG3, NUSAP1, MRPL24, MCM4, NUFIP2, XRCC6, TIMM17A, FAF1, MMP16, DYRK2, KATNAL1, EML4, LRIG1, VDAC1, CCT7, SPCS3, MIS18A, DCTPP1, NCEH1, DNAJB11, BRCA1,
GATA2, HBEGF, MELK, MTMR6, HSP90AB1, IMPA1, TFRC, MAPK1, SRSF1, DHX16, HNRNPH1, FOSL1, NEGR1, WDHD1, CD2AP, WNT5B, FXR2, GYPE, FMN2, DNMBP, CDK1, NSUN2, NPLOC4

Down-regulated or lower (823):
TOR1AIP1, MAP4K3, PTX3, STC2, MAN1C1, CLCN6, SLC7A7, PCSK5, CREBRF, CSDC2, PKIG, LRRN4CL, MFSD6, TMEM98, JMY, SYTL2, STON1, ABHD4, SLC2A12, GFRA1, TNFAIP8, GSTM5, SFMBT2, ZKSCAN8, CYS1,
RND3, VASH1, VWCE, ITGB8, NXPH3, PBX1, IGDCC4, RHOJ, MXRA5, S1PR3, SLC6A6, LAMA4, SASH1, GUCY1B1, RBFOX2, CCDC102B, RHOBTB1, PRKCSH, GJA3, LDAF1, SMIM19, GTF2IRD2B, SERPINF1, ZHX2, PRRT2,
DRC8, ACD, PELI2, SLC35E2B, TREM2, PDZRN3, COLEC12, NRCAM, INSIG1, CYBRD1, IFI16, TRIM5, AXIN2, RASSF2, PAPPA, EPB41, CYP1B1, TNFRSF19, CXCL12, MACROH2A2, CFH, EIF3L, SREBF2, SSBP2, STK4,
LAPTM4A, ROBO2, ARL6IP5, MSMO1, HMGCS1, PEDS1, SLC8B1, PLA2R1, PSD3, SEMA5A, ACBD6, CFB, MTUS1, ZNF521, DSE, RB1CC1, TENT5C, MAMLD1, ZFP14, LDB2, LRIG3, GDF5, NEDD4L, SAMD12, RPL15,
CPQ, SIX1, OLFML2A, WDR19, AASS, F2RL2, CD302, APOL3, OGT, ASAP3, OSER1, HOXB8, CAV1, ADD3, DENND2A, IL15RA, ACOX2, CD109, MGP, ZFP90, BMF, PLEKHA5, SHC3, FOXO4, SALL2,
GAL3ST4, RPL3, HECW1, SPON1, PPL, LCNL1, SLC7A2, ADGRD1, ZNF532, MFAP4, SLC9A9, PDGFRL, ACKR4, IL6R, QSOX1, EBF4, RPL10A, CYP4V2, SYNPO2, PNPLA4, BTN3A1, DOCK11, ARHGEF25, PRG2, TNFRSF1B,
KLHL38, OLFML1, TCF21, ANGPT1, PHC1, STAT5A, SLC40A1, MIA3, FAM171B, SNED1, LPAR1, COL14A1, XAF1, DHX34, TAMALIN, PCDH18, OSBPL1A, MCCC1, MDM2, MIPEP, DSEL, CCNG1, GYPC, RGS9BP, MYOCD,
NEK6, ARRB1, CASS4, ABTB1, MUSK, ACSF2, PAQR8, SNX33, GRK5, PTGER4, PAX6, CTSF, RPL22, ADH5, SLITRK6, ABCA8, NFATC1, TBC1D2B, PLPP3, GPR137B, PDGFRA, BHMT2, TCF7L2, LTBP4, ABCA6,
DOCK1, CXCL10, ADH1A, GASK1B, CHN1, EML3, ALDH3A2, CTTNBP2, ARHGEF6, DRAM1, CRTAP, CD9, GAS1, BOD1, NFE2L2, PXMP2, BNC2, OPTN, BMPER, PBX2, PCDHB16, MTMR11, BMP4, NLRP4, NFATC4,
YPEL3, TWSG1, BRINP3, MATCAP1, COLEC11, STARD4, STAT2, CHD6, SCN2B, RASSF4, INKA2, NYNRIN, FBXL20, ICAM1, ZFP36L2, VCAM1, LRRK2, ORAI3, ZBED3, RASSF3, ERAP2, ASXL3, MYCBP2, ELANE, DNALI1,
HMGCR, FRY, TCP11L2, DEMA1, THNSL2, ERAP1, ENOX1, NHSL2, UST, ING4, SC5D, PNKD, FMO4, FGF10, TGFBR3, CIBAR1, SLC25A27, DNMT3A, DTX3, FLRT3, TSC22D1, EFHC1, PIGU, PID1, BCL6,
EDA2R, MEF2A, LMCD1, ANKRD10, LONP1, CCDC69, NPTX1, SMPDL3A, TMEM119, EPAS1, PPP1R3B, SIK3, PLAAT4, GSTM3, STAT4, RAB3IL1, LUM, VAT1L, PLAT, TCF12, WIPI1, FOXF2, PLK2, RNF130, TRPC6,
AKR1C2, ABCA9, ANGPTL2, ZNF395, SERPING1, BIN1, GLUL, SAMD5, CHRNB3, PNPLA3, UBE2H, SORL1, C4A, CARD16, RNF112, EEF1A1, MYO1B, PRSS12, EIF4A2, TRAF3IP2, MARCKS, SQSTM1, CCN3, TGFB3, SLC7A14,
TRIM56, ZDHHC4, ANKRD33B, CREB5, STOM, RTL5, SOD2, CYB5D2, ACSL3, LDLR, IQGAP2, ADORA1, PGBD5, GNPDA1, ADAMTS5, ARHGEF3, RCAN2, MITF, HTR1B, ZCCHC24, MEIS1, PRICKLE1, YPEL5, TBC1D3D, PDE5A,
CTDSPL, DDB2, IL16, CASP1, CLU, TNFAIP6, FAM43A, ZNF362, SOCS5, SELENOP, TXNIP, CCDC3, MAN1A1, SPATA13, PGM5, CTSO, SMAD3, PIK3IP1, PTCH1, HBP1, GLDN, ABAT, SMAD1, JAM2, RGCC,
C1RL, MLLT6, PLTP, KAT6B, ADAMTS15, FILIP1L, COL5A3, ABCC4, MINDY1, TMEM217, BACH2, ZNF785, SQLE, NR1H3, MID2, FXYD1, ACAD11, MCC, TSNARE1, NTN4, ZMAT3, CARMIL1, DDX17, NOP53, PLEKHH2,
TLR3, CACNB3, VWA5A, COL4A5, HNMT, UBA7, ARHGAP6, MIMS2, CBLN3, EHBP1, CLDN1, EXT1, SLC38A4, IGBP1, WNT5A, CYP27A1, DNPEP, ELOVL2, CD82, KCND2, KLF4, PTN, TNFSF15, BNIP3L, ZP4,
RASL11A, DNM3, NEK11, AOC3, SPRY1, PLCD4, RIPOR2, CAVIN2, SOCS1, FMOD, PNRC1, TCEA3, APOL6, ANKRD28, IRF2, BEX4, CDKN2B, DPYSL3, ERMAP, HACD4, PRKG1, PCMTD2, SATB1, CALCOCO1, TNFRSF11B,
SLFN5, DTX4, KANSL1L, ECHDC2, SESN1, SGCE, MAML3, NDRG4, AMPD3, KLHL5, GPNMB, PGPEP1, PHF21A, ADARB1, CPM, CHKB, PDGFD, S1PR2, SGCD, LURAP1L, DENND2D, LENG9, FABP3, ARHGAP42, MARCHF8,
LSAMP, BCL2L11, COA5, SECTM1, ADAM33, POLI, LAMB1, EIF4B, TARS3, ITIH5, TWIST2, GDF10, KCTD12, HEXA, NCAM2, PRELP, ZNF514, TXLNB, APCDD1, ZBTB38, CRTAC1, AZIN2, STK32B, TBXAS1, ARAP3,
CCNG2, FBLN1, RBL2, CLDN11, RIPOR3, COL3A1, TP53INP1, EDNRA, SAP30L, PLB1, TFDP2, CCDC149, RAB5B, RFTN2, YPEL2, TRANK1, C1orf115, KSR1, IP6K2, BTG2, C3, ALDH2, GABARAP, APOBEC3G, FOXE1,
JUP, GJA1, ZNF33A, KDM5B, IDH1, PPARA, C1S, LRRC27, TMEM176B, FAXDC2, ADAMTS10, CAMK2N1, LGALS3, MXI1, DCAF8, STK16, FRMD4A, REV3L, ACVRL1, TPT1, APBB3, PRDM6, IQCK, MBTD1, MOB3C,
CCN5, TSPAN9, PCDHGB7, RPL9, MTA3, PCNX2, THRB, XPC, C10orf105, RHOBTB3, CD4, STOX2, MATN2, ZNF517, BDKRB2, FYCO1, RPL12, PIR, SAT2, RAB8B, TNS2, NKD2, DDR2, TTC8, EIF3F,
MGARP, PHF10, SOX4, DTX3L, ST3GAL1, C3orf18, TNFAIP2, SLC43A1, PLSCR4, CCL11, MTSS1, MAF, IL1R1, GALNT5, RAPGEF3, ANKDD1A, CD22, ARID5B, CPZ, PDCD4, ATXN7L1, BAHCC1, ARHGAP28, MOXD1, AQP3,
MAML2, GPRC5B, FAM13C, STAT6, RNASEL, C1R, PLA2G6, TSHZ3, EVC, VAMP4, PCCA, SEPTIN6, RPS6KA2, ZBTB44, SMIM14, EYA4, ATXN7L3B, APOBEC3C, BBS2, ARPIN-AP3S2, A2M, ZNF436, PXK, H6PD, KIZ,
SCN7A, LMBRD1, C14orf132, ROM1, ZNF154, MFAP2, CCL2, S100A6, ZNF383, ZEB2, DPT, FGFR4, OLFML3, GRIK4, BICC1, SVEP1, CYP51A1, AKR1C1, ZNF84, TEK, SBF2, DOK6, ZFP36L1, SIK2, CALHM2,
PRRX1, PLEKHO2, CD83, CDON, APOE, KLHL24, IGSF10, AKR1C3, CCDC170, NCKAP5, ALDH1A3, RPS11, TRIM13, TOX, ADHFE1, MTURN, LRRN3, N4BP2L1, RPL31, DAB2IP, NBR1, DCN, FGD4, IDI1, XG,
KCTD7, FBXO32, LRRC2, ARHGDIB, PLSCR1, ARSD, PLXNC1, BTN3A3, LPIN1, NBPF3, PRRT1, TMTC4, TSPOAP1, PGGHG, ANXA4, PPP1R3C, FGF7, SHFL, TPST1, SCUBE1, VSTM4, ZEB1, GSTM2, DPP4, DAAM2,
FIBIN, ABI3BP, ADAMTS8, C1QTNF7, TMEM35A, PARP9, TBC1D19, KIT, NINL, CHRDL1, TGIF2, TMEM35B, F2R, SNAI2, IRF2BPL, ELP2, ITM2B, ADA2, PKNOX2, NTPCR, TP53, DNAJC18, SHISAL1, RPL37, ARHGAP20,
LITAF, MASP1, PTGDR2, N4BP2, TMOD1, SETBP1, CCDC80, MTHFR, JAZF1, KCNJ2, SIPA1L2, SIAE, MAPK10, SPATA18, SNX9, VASH2, TBX4, ZNF740, ZNF251, CELF2, ELOF1, TNFRSF21, AHRR, CIRBP, RASL12,
CYGB, COL4A6, PIANP, IL31RA, WASHC2C, CFLAR, GBP2, ADGRG6, TRIM22, SEMA3D, ARHGAP9, DNM1, KMT2E, ZNF608, PHGDH, TBCK, ADAMTS14, GPR68, PDE4DIP, CTSK, NID1, SOS1, PLPP1, PCMTD1, CTDSP2,
EPB41L2, S100A10, KLHDC2, FLCN, GRIA1, SELENBP1, TMEM176A, PTGDS, FDFT1, SCD, CCDC159, RPS4X, PTCHD4, THRA, RAB7B, CDH13, MANSC1, ISCU, EFEMP1, TTC39C, SH3D19, C1QTNF6, IL6ST, ZFAND5, EHD3,
BMERB1, RNASE4, GLI3, MAP3K12, ALDH6A1, LRIG1, ABCA10, PARP14, TACR3, BMP2, ST8SIA1, ZNF558, ABCA1, ZNF853, ZNF248, IRS1, SGK1, JCAD, ZNF367, TSLP, WDR48, SCPEP1, DEPP1

Study: GSE226249
